# LCOR

Organism: Homo sapiens
Source: Harmonizome dataset CM4AI KOLF21J CRISPRi Gene Perturbation Atlas
Set type: gene perturbation
Association: gene-gene perturbation associations by differential expression of gene A following perturbation of gene B
Measurement: gene expression by RNA-seq

ligand dependent nuclear receptor corepressor. LCOR is a transcriptional corepressor widely expressed in fetal and adult tissues that is recruited to agonist-bound nuclear receptors through a single LxxLL motif, also referred to as a nuclear receptor (NR) box (Fernandes et al., 2003 [PubMed 12535528]).[supplied by OMIM, Mar 2008] (NCBI Entrez Gene Database, 84458)

Increased expression (239):
RTL9, ZBBX, TMPPE, CES4A, HPR, HLA-DOB, ACER1, DEGS2, PTGER1, RTBDN, ADGB, FBP1, TAFA3, MEIS2, C2CD4A, SIDT1, CCDC83, PPP1R14C, PI15, PRSS22, CD300E, FAM209A, GPR12, SLC22A13, OR2J3,
OR2AG1, RASSF10, BTN3A3, TRH, IGFL3, KLRK1, PGAM4, TMEM240, ZNF467, GLYAT, CNTNAP4, NCF1, VEZF1, GABRA1, GABRA4, DLX4, SHE, GNG13, GNRHR, HBZ, HBM, TREML4, C2orf78, ITIH2, KIAA1755,
TTLL4, FSCN2, PBOV1, SLC23A3, NR2C2, TRIM74, TCAF2, ANKRD34A, CXCL2, NCKAP1L, F7, C3orf22, MYOM3, H3C13, ROPN1B, SPEM1, RD3, STMN4, ASB11, FMO3, TMPRSS6, SRPK3, PNMA6F, ELFN2, HTD2,
CBLIF, CTXND1, H3-7, PEAK3, GLYATL1B, KLF18, H1-8, ODAPH, SPDYE9, SPDYE8, ZNF705A, GATA2, IL16, CATSPER3, ZBTB16, CLDN9, GJD4, SLC35D3, SLFN14, PIGZ, CD274, LURAP1L, PTP4A1, HAPLN2, KLRF1,
ABCB11, LGSN, GPR83, OOSP1, VCX3B, C7, PRR12, OR2L5, KCNT1, OR6C70, TBC1D26, HCRT, OTC, CXCR6, HSPA1L, GOLGA6B, GOLGA6D, ADAM7, GABRR2, PCDHGA2, TEKT2, CST9, EDN3, CALML5, PDCD1,
OR3A1, WFIKKN2, ALAS2, APOF, TMEM132E, ABCG8, BRDT, KCNA6, COL17A1, EGR2, LGALS14, LGALS12, WNT10B, ADAM12, WNT2, CXorf58, FKBP1C, PDK4, OR52N5, ART4, LRRC25, UBXN10, CA5A, EPGN, C18orf63,
SLCO2B1, ITGB3, ANKRD53, PPIF, B4GALNT2, VAV1, CTSF, ART1, SPDEF, GH2, SERPINC1, LRRC74B, AHSG, SCLT1, PF4V1, XCR1, CLCA2, SLX1A, CCDC166, CD86, RAB7B, NLRP6, RASGRF1, PITX3, OR6B1,
DCAF8L2, GPD1, MAGEC3, FUT3, GLB1L, IRX4, C5orf46, TTBK1, TMEM61, RBM20, PRDM5, COMTD1, CDK13, PEX14, IER5, METTL3, MYO7A, GATM, SCN5A, ADCK2, SH3RF2, FASTK, CNR2, PAPPA2, ISOC2,
FECH, DDT, ZFC3H1, VIM, COMMD2, RAP1A, SLC12A2, ARL6IP4, EIF3D, PLEKHH2, AVEN, SAMD3, CDH8, UQCR10, CCK, POLG2, FBXO41, HHLA1, SLC16A14, PACSIN1, XKR6, MAPK1IP1L, LRRN3, NFIL3, NPTX2,
ACAD9, NFASC, EML5, C18orf54, KRCC1, SPDYE1, SNRNP27, ARHGEF15, MED1, FRMD4A, C1RL, ATF7IP2, CERS3, KBTBD8

Decreased expression (139):
CADM3 C20orf203 GABRB1 REEP1 SLC4A4 FAS HCN2 CACNA1C ARID2 CIMAP2 TRMT61B MBOAT1 ZNF816 SYTL3 ZNF836 TWIST2 ADAMTSL2 FAM229A CHTF8 NME5 PNLDC1 AZGP1 BAIAP3 RNF39 AMER2
DCST2 SSTR5 TRPV3 HCST COL12A1 MMP19 SOX30 CD8B EPN3 KIF19 LCP2 SMC1B MAJIN SPATA22 PROC HPGDS SHISAL2A MYH7B RIBC1 EFCC1 DOK4 NMBR CFAP299 MYOT DCDC2B
LIX1 PCDHB9 TNFRSF6B TRHR MEP1B MSX1 KLK14 SLC25A37 SAP25 RNF222 NXNL2 AFF3 NOS1AP RRAS ASB2 PEX3 PARPBP ARCN1 SURF2 ANKRD23 LOXL2 SPTB NBPF8 SKIC2 SGTB
HSPA13 PTDSS1 NUP210 GSK3A ANKS1A RUMY3 CDCA2 MRPL35 ARRDC4 TMEM59 AP1M2 APOBEC3D NUDT17 LGR6 SLC49A3 PTDSS2 ARHGAP19 AQP5 CABLES2 JAK1 NUP160 PHF20L1 BCOR ANKRD33B CTCF
CHD7 CCDC24 STYK1 ZNF777 ACAD8 TMEM106A SPINT1 PCSK1 CPAMD8 UNKL BBS12 KCNJ11 INPP5A PWWP2A RASSF7 KDM6B ACSS2 DPF3 GDA SFMBT2 ZNF432 PIH1D1 KCTD18 PSPC1 ACER2
GTF2H1 ZNF682 RPF1 UBE2F TAF1B RLF MSANTD2 ZSCAN32 GABBR1 RAB11FIP4 SMO OPLAH PLEKHG5 FBXO10
